CPC014 VCAP 6H-s1019-10.0
Homo sapiens, Enrichr library LINCS L1000 Chem Pert

Set type: genes differentially expressed after treatment with a drug or compound
Resource: https://clue.io/

Up-regulated or higher (28):
- PKP3 (plakophilin 3)
- ASRGL1 (asparaginase and isoaspartyl peptidase 1)
- PRB1 (proline rich protein BstNI subfamily 1)
- CEP97 (centrosomal protein 97)
- SYNGR3 (synaptogyrin 3)
- DNAJC4 (DnaJ heat shock protein family (Hsp40) member C4)
- MYLK (myosin light chain kinase)
- DICER1 (dicer 1, ribonuclease III)
- NOTCH1 (notch receptor 1)
- ZNF586 (zinc finger protein 586)
- AMZ2 (archaelysin family metallopeptidase 2)
- TEX41 (testis expressed 41)
- APPBP2 (amyloid beta precursor protein binding protein 2)
- LOXL1 (lysyl oxidase like 1)
- CEP170 (centrosomal protein 170)
- ZC3H7B (zinc finger CCCH-type containing 7B)
- ABCA1 (ATP binding cassette subfamily A member 1)
- SIRT3 (sirtuin 3)
- PTK2B (protein tyrosine kinase 2 beta)
- SPACA9 (sperm acrosome associated 9)
- CCR3 (C-C motif chemokine receptor 3)
- CLTA (clathrin light chain A)
- CCDC144A (coiled-coil domain containing 144A)
- HSPH1 (heat shock protein family H (Hsp110) member 1)
- MELK (maternal embryonic leucine zipper kinase)
- CIZ1 (CDKN1A interacting zinc finger protein 1)
- ACTB (actin beta)
- MNAT1 (MNAT1 component of CDK activating kinase)

Down-regulated or lower (15):
ZNF79, ZNF783, FKBP4, CD86, ZNHIT3, CTTN, CYSLTR2, GM2A, ZNF787, L1CAM, DYRK1B, ZNHIT6, ZNHIT2, KAZALD1, PAPPA2
